Set: TRICHLOROETHYLENE 6575 mouse GSE24278 sample 3315
Species: Mus musculus
Database: Enrichr library Drug Perturbations from GEO
Study: GSE24278
Set type: genes differentially expressed after treatment with a drug or compound
Resource: http://www.ncbi.nlm.nih.gov/geo/

Up-regulated or higher (355):
1110046J04Rik, 2010003D24Rik, 2010003K11Rik, 2010107C10Rik, 2200002D01Rik, 2610030P05Rik, 2900056L01Rik, 4833414E09Rik, 4833415N18Rik, 4921509J17Rik, 4930588G05Rik, 4933438K21Rik, 5031425E22Rik, 5230400M03Rik, 5330421C15Rik, 5830407P18Rik, 5930436O19Rik, 6030422H21Rik, 6330549D23Rik, 6720422M22Rik, 6720462K09Rik, 6820402I19Rik, 6820408C15Rik, 9030425P06Rik, 9230110I02Rik,
9430019C24Rik, 9530006C21Rik, 9630019E01Rik, 9930017N22Rik, A430033K04Rik, A430057L12Rik, A430061O12Rik, A630023P12Rik, A630031M23Rik, A830021K08Rik, Abcc4, Abcd2, Abtb2, Acaa1a, Acaa1b, Acnat2, Acot1, Acot3, Acsl1, Acsl4, Acyp2, AI503316, AI662501, Aldh1a3, Aldh3a2,
Amotl1, Ankrd37, Ar, Arl4a, Art5, Asap2, Asns, Atf3, Atp13a4, AW551984, B130040O20Rik, B930069K15Rik, BB042571, Bbc3, Blvrb, Bmal1, Bnip5, Bpifb5, Btg3, C130079B09Rik, C1ql2, C1ql3, C230075M21RIK, C730034F03Rik, C730036E19Rik,
C920008N22Rik, Cacng8, Calr3, Calr4, Capn6, Cbl, Ccl2, Ccnb1ip1, Cd14, Cdc45, Cdh7, Cdkn1a, Chac1, Chek1, Chil3, Chka, Chrna10, Cidec, Cilp, Cish, Cldn13, Cldn8, Clec2d, Clec4d, Clpx,
Clvs1, Cmtm7, Col24a1, Comt, Cphx1, Cpt1b, Crat, Crppa, Cryaa, Cstad, Cstb, Cyp2b10, Cyp2b9, Cyp4a10, Cyp4a14, Cyp4a31, D130060J10Rik, D330040H18Rik, D430036J16Rik, Ddias, Ddn, Dhrs7c, Dkk2, Dleu7, Dlgap5,
Dnmt3b, Dok7, Dsp, E130114A11Rik, E130120C16Rik, E130314M14Rik, E230008O15Rik, E430014L09Rik, Eci1, Eda, Egr1, Egr2, Elovl7, Entpd5, Exosc8, F13a1, Fam177a, Far2, Fhip1a, Fos, Foxa1, Foxa2, Fsip1, Gadd45a, Gadd45g,
Gas2l3, Gask1b, Gdap10, Glo1, Glt8d2, Gm16551, Gm3604, Gm5547, Gp5, Gpnmb, Grhl1, Gsta2, Gstm2, Gstm4, Gtse1, Gsr, H1f3, H2-Q1, Hadha, Hbq1a, Hsd3b5, Hsdl2, Hsp90ab1, Hspa1a, Hspa4l,
Hspb1, Hunk, Ifi27l2b, Ifit1bl1, Igfbp1, Ikzf2, Il1b, Il1rn, Insc, Insl6, Irf2bpl, Jmjd4, Jun, Kantr, Kif18a, Klf11, Klrc3, Kpna1, Krt1, Krt8, Krtap17-1, Lepr, Lgals4, Lgalsl, Lix1,
LOC102640148, Lonrf3, Lratd1, Lrrn4, Lrfn3, Lrrc24, Lrrc39, Magef1, Mapk4, Mas1, Mboat1, Mefv, Megf10, Meig1, Meltf, Mesp1, Mlkl, Mmp13, Mmp3, Mt2, Mtmr11, Mvp, Myo18b, Myo3b, Myt1,
Nat8f5, Naxd, Ncmap, Neat1, Nedd4l, Neil3, Nek11, Neto2, Nipal4, Nipsnap2, Nkpd1, Myc, Nol3, Nppc, Nr4a2, Nrg1, Nudt10, Nupr1, Oplah, Opn3, Or4c35, Osgin1, Otop1, Otop3, Pabpc1, Pcdha9,
Pcdhb4, Pcdhb9, Pctp, Pde4d, Pdgfc, Pdgfrl, Pdk4, Phf19, Phlda1, Plppr5, Pmm1, Prdm5, Prkab2, Prss56, Psat1, Psmd14, Ptpn14, Ptrh1, Pygo1, Rad18, Rad51b, Rad54b, Rbpms, Rec114, Rgs3,
Rnf144b, Rock2, Rpl9, Rragb, Rspo2, Runx2, Rxfp3, Ryk, Sacs, Samd5, Sdcbp2, Sema3a, Serinc2, Serpina4-ps1, Serpina7, Serpine1, Slc10a4, Slc22a29, Slc25a2, Slc25a30, Slc2a1, Slc41a2, Slc48a1, Slc5a7, Slc6a9,
Smpdl3b, Snai1, Snhg16, Snora69, Snord35b, Socs1, Socs3, Sorl1, Spaca6, Spata6, Spc25, Sphk2, Spon2, Sprr1a, Srxn1, Ston1, Syt12, Sytl5, Tcl1b2, Tgoln1, Tmem182, Tmem221, Tmem71, Tnfrsf12a, Tnfrsf17,
Top3a, Tox, Traf3ip2, Trpv5, Tubb2a, Uap1l1, Ubd, Ube2u, Ucp2, Ugdh, Upk1b, Vnn1, Wdr31, Wfdc3, Wsb1, Xlr4b, Ydjc, Zbed3, Zc3hav1l, Zfp174, Zfp202, Zfp36l1, Zfp40, Zfp423, Zfp57,
Zfp941, Zhx2, Zswim4, Zwint

Down-regulated or lower (245):
1700001L05Rik, 1700010L04Rik, 1700028E10Rik, 1810055G02Rik, 2810032G03Rik, 4930471G03Rik, 4930535E02Rik, 4930581F22Rik, 4933416I08Rik, 4933429H19Rik, 9530039L23Rik, A730008H23Rik, A930018M24Rik, A930038B10Rik, Abca8a, Abcb10, Adgrf1, Adgrg1, Adgrv1, Ahr, Akr1d1, Aldh4a1, Anks4b, Aoc3, Apol10a,
Apol8, Apol9a, Aqp4, Arhgap6, Arhgef39, Arl4d, Art1, Tat, Atp12a, Atp8a2, Atxn1, B230311B06Rik, BC024139, BC029214, BC048403, BC048679, Bhlhe41, Birc5, Bmf, Brca1, Bsnd, C030015A19Rik, C530036F05Rik, Ca3, Cacna1s,
Capn8, Casp14, Cdc7, Cenpm, Ces1b, Ces2g, Cfap276, Cfd, Chn1, Ciart, Col4a5, Coq10b, Crybb3, Cyp2c39, Cyp2c40, Cyp2c65, Cyp2c66, Cyp2g1, Cyp7b1, D230040A04Rik, Dbpht2, Dct, Defb19, Dnajc6, Dnph1,
Dsg1b, Duox2, E330037M01Rik, Egfr, Entpd2, Eps8l3, Etnk2, Fabp12, Fam186b, Fam47e, Ffar2, Fmn1, Fmo3, Fnd3c2, Fnip2, Foxa3, Ftx, Gabra4, Gast, Gbp8, Gch1, Gfra3, Gipc2, Gkn3, Gm10658,
Gm7969, Gm8883, Gm9767, Gna14, Gnat1, Gpcpd1, Grin3b, Hamp2, Hnmt, Hoxc9, Hpgd, Hsbp1l1, Htra4, Iigp1, Il12rb1, Ins2, Jakmip2, Jsrp1, Kcnd3, Kcnk5, Kif9, Klf13, Klf17, Krtap16-3, Lcn12,
LOC100049077, LOC102635020, Lpin1, Lyplal1, Mafb, Meis3, Mfsd2a, Misp, Mme, Mup6, Myh4, Myot, Nampt, Nat8, Noct, Notumos, Nox4, Nrg4, Nrxn3, Olfm3, Olig1, Omd, Oprm1, Or11g7, Or13p5,
Or14j3, Or1ab2, Or1j13, Or2l13, Or2o1, Or3a4, Or4b1d, Or51a10, Or51g2, Or52ae7, Or5p61, Or8d1b, Otc, Otop2, Pdcd4, Pde6h, Per1, Per2, Per3, Pik3c2g, Pla2g5, Pou2af2, Ppat, Ppp1r3b, Ppp1r3c,
Prlr, Prox1, Psmc3ip, Pyy, Rarres1, Rasgef1b, Rassf3, Rn18s, Rnf207, Ropn1l, Ryr2, Saa1, Sds, Scml4, Serpina12, Serpinb8, Setd4, Setdb2, Sgk1, Slc17a4, Slc20a1, Slc25a25, Slc25a51, Slc28a2, Slc2a2,
Slc2a5, Slc46a3, Slc51a, Slc8a3, Slc9a3, Slc9b2, Slco1a4, Slit2, Slitrk3, Snai2, Sox15, Spn-ps, Sspo, Stfa3, Stpg4, Sult1b1, Sult1c2, Syt10, Syt6, Tcap, Tff1, Tff2, Thrsp, Tm7sf2, Tmcc1,
Tmprss4, Tnfrsf13c, Tnfsf13b, Trav14d-3-dv8, Trav5-4, Trib3, Trpm6, Tsc22d3, Txlnb, Ugt2a1, Ugt2b1, Unc79, Usp2, Zc3h8, Zfp503, Zfp536, Zfp750, Zfpm1, Zic1, Zkscan2
